Alaproclate
Homo sapiens, Enrichr library LINCS L1000 Chem Pert Consensus Sigs

Set type: genes differentially expressed after treatment with a drug or compound
Resource: https://maayanlab.cloud/sigcom-lincs/#/Download

Up-regulated or higher (247):
COMMD8, MELK, SALL1, CLEC2B, GPR37, SLC25A46, CHEK2, LYPLA1, RPP40, RBM3, OXSM, HSP90AA1, MT1F, MAFB, ISG15, PHLDA1, PSMB10, PLPBP, COA4, VPS35, NRGN, TNFSF10, CRK, GALNT6, RPP38,
PCNA, SUMO3, CLIC1, FOXG1, PSME1, FOLR1, VRK1, OXTR, ASRGL1, PSMD4, TIMM9, RPA3, DHRS9, RCN2, MECOM, LRRFIP1, SMC1A, ICAM3, PODXL, PDGFD, RPL39L, SNRPG, ITGB1BP1, CBFB, PSMA6,
PRIM1, ADD3, FABP5, CXCR4, CD74, CXCL8, SPP1, LTF, MRPL15, GTF3A, MAT2B, MRPS33, DCK, BID, MSLN, HILPDA, CXADR, PRKCQ, RNASEH2A, PBK, AHCY, PSMD10, CDCA4, BHLHE41, SLC25A5,
MMADHC, PSMB8, GLDC, ATP5F1C, IMPDH2, OXA1L, RGS5, FERMT1, APOBEC3A, ANPEP, MS4A6A, GSTO1, CD93, TRIAP1, NGRN, AIF1, LAGE3, NUP37, TUBB, ARPC5, AQP9, PCLAF, TUBB2A, VAPA, IL13RA2,
QPRT, SORL1, ZNF395, COMMD10, SERPINA1, ERAP2, LYRM2, TOX, BCHE, HLF, IFI27, CFI, GPR183, CLEC7A, HOPX, SRSF7, RPS4Y1, SLC4A4, ANAPC15, LGALS3, SELENOP, IFITM1, CX3CR1, LEPROT, FEZ2,
NIF3L1, CYP4B1, PNO1, ATG5, PUDP, ALDH1A2, LMO2, TSPAN8, CNIH3, AP1S2, HHEX, HEXB, A2M, F2RL1, DGLUCY, CDC42, GINS1, NMI, PGAM1, RNASE6, VNN2, IFIT1, BTG3, GOLT1B, SAMSN1,
SLC2A10, SLC15A2, IQGAP2, ACYP2, HNMT, CA2, CD300A, PGK1, HSPD1, PAH, KHDRBS3, NSA2, TXNDC9, ASH2L, TXNL1, STOM, HSPA14, REEP5, UCP2, FCGBP, TCP1, IFI44, MRPL57, HEY1, RIN3,
EIF4EBP1, PLK1, MUC16, SPARC, WFDC2, GNG5, RTP4, CBR3, CDC20, TRIM8, YWHAE, CD69, E2F2, LRRC17, GIMAP6, MSX1, MYBPC1, TMEM50B, TFPI, FAR2, ARMCX6, MRPL18, EIF5, UBE2E3, ITGA4,
LY86, TLR4, DHFR, CD53, ADA2, STEAP1, BPHL, NR2F2, IFI44L, ARHGDIB, DMAC2L, HSPA8, IFRD2, TFDP1, C5AR1, DOK5, MIF, SELL, SUV39H1, PIGP, RGCC, RNASET2, ADIRF, MAIP1, CCT4,
MX2, CXCL14, NXT2, NES, HSBP1, ADH5, TBX2, ADSL, CDKN1B, HOXB7, RAD23B, SNRPB, SPINK2, TYMS, PUF60, TBCA, LSM1, ICAM2, CP, DMD, LIPT1, SPARCL1

Down-regulated or lower (246):
ACADVL, ACKR1, ACO1, ACSL1, ADCY9, AEBP1, AGR2, AHCYL1, AKAP8L, ALDH1A3, ALOX15B, AMIGO2, ANKRD10, ANKRD28, APLP2, APOD, ARHGEF4, ARNT2, ASNS, ASPH, AXL, AZGP1, AZU1, BCAT2, BICC1,
BSG, BTG1, C1S, CA11, CA12, CADM1, CAMP, CARMIL1, CCDC92, CCL18, CCL19, CCN1, CD40, CD44, CDKN1A, CEACAM6, CERK, CERS6, CFD, CHGB, CHI3L1, CLC, CNN3, COL10A1, COL16A1,
COL5A2, COMP, COPG1, CPB1, CPSF4, CRISP3, CRISPLD2, CSRP1, CTSD, CTSZ, CXCL9, CYP1B1, CYP27B1, CYP51A1, DACT1, DCLK1, DCN, DDAH1, DDX3Y, DEPTOR, DES, DGKD, DIPK1A, DMPK, DNAJA3,
DNAJC12, DOCK9, DPT, DPYSL2, DRAM1, DSE, DSP, DUSP5, EDEM1, EHD2, EIF1AY, ELN, EML3, ENAH, ENTPD4, EPB41L3, EPHA3, EXT1, FADS2, FAP, FBLN1, FKBP4, FOXO1, FSTL3, FTH1,
FXR2, GABBR1, GADD45A, GAS6, GCNT3, GLS, GNA11, GNAI1, GOLM1, GSDMB, GSDME, HDC, HIP1R, HMGCS1, HNRNPA0, HYOU1, INHBA, IPO13, IRS1, IRS2, IRX5, KCNK3, KCNS3, KDM5D, KRT14,
KRT15, LAMP1, LDOC1, LGR4, LMAN2, LRRC15, MAP3K5, MAP7, MAPK8IP3, MDFIC, ME1, MEIS2, MEST, MGLL, MICAL2, MLPH, MPRIP, MRPL12, MRPS2, MTCL1, MYH9, NAPA, NBL1, NCAM1, NCOR1,
NDRG1, NELL2, NFATC3, NFATC4, NOTCH2, NPR3, NRCAM, NT5E, NUAK1, NUCB1, NUPR1, NXN, OS9, OSBPL10, P3H2, P4HB, PALM, PAPSS2, PBXIP1, PDGFC, PEG10, PENK, PERP, PFKL, PFKM,
PGRMC2, PIM1, PLA2G7, PLAU, PLD3, PLPP2, PMP22, PPP1R3C, PRG2, PRKCZ, PRSS8, PYGL, QPCT, RAB25, RAB8A, RABAC1, RBCK1, RBPMS, RRBP1, RTN3, S100A8, SCGB1D2, SCGB2A2, SDC4, SEMA3C,
SERPINE2, SFRP1, SFRP4, SHMT2, SIDT2, SLC22A17, SLC25A1, SLC3A2, SLCO4A1, SMAD7, SMG7, SOD2, SPINT2, SPOCK1, SRC, SRRM2, STAP2, STAT4, STK25, STK38, STK39, TAGLN, TBC1D9, TES, TFF1,
TFF3, TIMP1, TIPARP, TM7SF2, TMEM158, TOX3, TPD52, TPSAB1, TPSB2, TRIB3, TRIO, TRPM4, TSPO, TUFT1, UBE2M, UGCG, UGDH, VAMP1, WASF1, ZNF532, ZNF586
